Set: NOX1 knockdown 96h A549
Species: Homo sapiens
Database: Enrichr library L1000 Kinase and GPCR Perturbations
Set type: genes differentially expressed after knockdown, knockout, mutation or overexpression of the named gene
Resource: https://clue.io/

Up-regulated or higher (300):
ABCC10 ADAM3A ADAMTS2 ADRA1B AGBL3 ALDOA ALK ALX3 ALX4 AMZ2 ANAPC13 ANKRD1 ANKRD34C ANP32CP AOAH APOBR APOL3 ART1 ASMTL-AS1 ASPH ATF3 ATP11B ATP6V1F AVPR1A BBS9
BCKDK BCL2 BCO1 BLZF1 BPNT1 BRSK2 BTF3P11 BTK C5 C5AR2 C8G CADPS CALB2 CAPN2 CASD1 CATR1 CBY1 CCDC87 CCPG1 CCR1 CD24 CDH9 CDK5 CHAT CHRNA10
CHRNB4 CLBA1 CLOCK CMKLR1 CNTN2 CNTNAP3B COPG2IT1 CR1 CRACDL CRELD1 CSF2RA CSNK2A2 CTAG2 CUL7 CYP26B1 DAPK2 DCXR DENND6B DHCR7 DIAPH3 DUOX2 EEF1AKMT2 EFNA2 EGFR ELOA2
EMC2 EPO ERBB3 EVL EXT1 FAIM2 FAM13C FBXO4 FBXW10B FCAR FCGR1A FICD FLT4 FOXD3 FRMPD4 FSHR FUT9 FXR1 GADD45A GFM1 GHRHR GLI1 GLI2 GLRA3 GNAO1
GNG7 GNRH2 GNRHR GP5 GPC5 GPR85 GRAP2 GRM2 GSC2 GSN-AS1 GTF2F1 GTPBP4 GUCA2B H3C1 HBZ HCN4 HCRTR1 HERC2 HFE HGS HIKESHI HMBOX1 HOXD1 HOXD12 HSPA9
HSPB1 ICOSLG IDI2-AS1 IRAK4 IREB2 IRF4 ITFG2 ITGB1 JPH3 KATNIP KCNH6 KDELR3 KIAA0319 KIF5A KLF9 KMT2D KRT12 LDLR LINC00574 LINC00588 LOC100130741 LOC100170939 LOC100507164 LPAR2 LRIT1
MAGEL2 MAP4K3 MAPK4 MAPK8IP2 MAPKAP1 MAPKAPK3 MARCHF2 MC3R MED25 MGAT4C MGAT5 MGC2752 MGC4859 MGMT MMP8 MOGAT2 MPL MRNIP MT3 MTMR8 MUSK MYCNOS MYH4 MYO5A MYO7B
NARF NDUFA7 NINJ2 NPBWR2 NQO2 NR1H2 NR2F6 NR5A1 NUDT2 OBSL1 OCM2 OLA1 OPN1SW OR2W1 OR7A17 OR7E87P ORC5 OSBPL1A OSGIN2 P2RY6 PADI4 PAMR1 PAPOLB PAPPA2 PCCA
PCDH11Y PCSK1N PDE6C PEX6 PF4V1 PHAF1 PI4K2A PIAS1 PIK3C3 PKD1L1-AS1 PLA2G2E PLCB2 PLCH1 PMS2P4 PNPLA4 POLR2E POU1F1 POU3F1 PRDM9 PRKG1 PRPH2 PSMA5 PTH PTH2R PTPRN2
PURG RARS2 RFPL1 RGR RNF17 RPS6 RRN3 RXFP3 SEC61B SETX SGSH SH2B1 SIDT1 SIRT5 SLAMF7 SLC15A3 SLC19A4P SLC25A42 SLC2A11 SLC35F5 SLC48A1 SLC68A1 SMG7-AS1 SMPDL3B SMURF1
SNAPC4 SND1 SPOCK3 SRPK2 ST6GALNAC2 STAT1 STEEP1 STK3 SULT1C2 SYK TAF1B TAF7L TCF25 TEF TEX13A TEX13B TF THPO TIGD6 TIPARP TLR6 TMT1A TNFSF13 TNFSF18 TNP2
TRIM29 TRMT9B TRPC5 TTC12 TUB TYMP UBE2L3 UBR2 VAMP1 WDR13 YIPF1 ZBTB18 ZBTB22 ZEB2 ZMAT4 ZNF204P ZNF205-AS1 ZNF214 ZNF324 ZNF355P ZNF467 ZNF701 ZNF780B ZPR1P1 ZXDB

Down-regulated or lower (300):
AAR2, ABCB8, ABCD4, ABCG4, ACAD8, ACKR5, ADARB1, ADGRA2, ADGRE5, ADM2, AIMP2, ALG12, ALKBH1, ALKBH4, AMIGO2, AMOTL2, ANKRD26, ARHGEF5, ARR3, ASB1, ATP1B1, ATP5F1E, ATP5MG, ATRAID, AVL9,
AVPR1B, BARD1, BATF3, BAZ2B, BORCS6, BRF2, BTRC, C1orf50, C2orf42, CABP2, CACNA2D1, CACNB3, CACNG1, CARD10, CASP8, CBLB, CCDC9, CD44, CDC25B, CENPA, CEP85, CHRNA4, CLASP2, CLCNKB, CLDN3,
CLN6, CNKSR1, CNPY4, COL4A1, COQ3, COTL1, CPNE7, CTSL, CYP2R1, DCPS, DECR2, DGUOK, DKC1, DPY19L1, DPY19L2P2, DPYSL4, EIF4G2, EPHA3, ERCC6L, EXOSC1, FANCC, FBXL18, FBXO38, FBXO5, FCN2,
FGF17, FKBP4, FKTN, FLJ11710, FLOT2, FOXM1, FUBP3, GBX2, GDF15, GDF2, GEM, GGA3, GLRX3, GLS2, GMEB1, GNAS, GPD2, GPKOW, GRTP1, GTF2A1, GTF2E1, HDAC3, HESX1, HGFAC, HIF1AN,
HLA-A, HMGA1, HOXB7, HRH1, HSP90AA1, HTR1A, IBA57, IGH, IL27RA, IPO7, ITPKC, KAT8, KCNJ16, KDM1A, KDM4A, KDM5D, KIF1C, KIR3DX1, KLHDC4, KPNA2, KRR1, KRT81, KSR1, LCAT, LCT,
LGALS1, LIMK1, LMO1, LOC145678, LOC730227, LPAR3, LPAR4, LRRC20, LSM12, LSM5, MACROH2A2, MAGEA1, MAP4K2, MATCAP2, MGAT3, MID1, MINDY2, MIS12, MOSPD2, MRPS34, MTHFR, MTNAP1, MTNR1B, MTO1, MTRR,
MYF5, MYOF, N4BP2L1, N4BP2L2-IT2, NCOR2, NECAB3, NENF, NEUROD4, NFATC1, NFIB, NIN, NIPBL, NIT2, NOC4L, NPR1, NUBP2, NUCLEOLIN, OR12D2, ORC6, OSBPL3, OTUD3, PAPSS2, PARD3, PCLAF, PCNX2,
PDC, PDCD1, PDLIM1, PEG10, PELP1, PGPEP1, PGRMC1, PLEKHA1, PLIN2, POLDIP2, POU2F1, PPP6R3, PRSS23, PRSS3, PSMB5, PTPA, PVT1, PZP, RAB1B, RAB29, RAB35, RAB6A, RAC2, RALGAPB, RASA1,
RASIP1, RBBP9, RBM19, RBM34, RBMX2, RCE1, RLIG1, RMND5A, ROS1, RPL22, RPL23A, RPL41, RPS4Y1, RRM2, S100A3, S100A5, SART3, SATB1, SCCPDH, SDAD1, SEMA3A, SEPTIN9, SERPINB6, SETD1A, SF3B2,
SF3B3, SGK1, SH2D1A, SLC13A3, SLC25A21, SLC25A40, SLC25A6, SLC37A4, SLC3A1, SLC5A7, SMAD6, SMC1A, SMURF2, SNAPC5, SNX29, SOS2, SP140L, SPAST, SRSF7, SSH3, STAG2, STK25, STOML2, STRA6, STX2,
STXBP2, SYDE1, TADA2A, TAF4, TBR1, TBX10, TCF12, TEFM, TEX28, TGFBI, TGIF2, THNSL1, TM9SF3, TMEM41B, TMOD3, TMPO, TNPO3, TPX2, TRAF6, TRBC2, TRIM3, TRMT61B, TSC22D2, TSPAN12, TSPO2,
TYMS, TYRO3, U2AF2, UBE4B, UBL4A, URB2, USP49, UTP14A, UTP20, VPS26C, WDCP, XPO4, XYLT2, ZBTB5, ZNF107, ZNF16, ZNF174, ZNF219, ZNF22, ZNF280A, ZNF334, ZNF385D, ZNF41, ZNF8, ZSCAN12
